# fusidic acid-1293

Organism: Homo sapiens
Source: Harmonizome dataset CMAP Signatures of Differentially Expressed Genes for Small Molecules
Set type: small molecule perturbation
Association: gene-small molecule associations by differential expression of gene following small molecule perturbation
Measurement: gene expression by microarray

Increased expression (100):
ABHD6, ADAM10, AP1S1, APAF1, ARFGEF1, ARL1, ARL4C, ATP13A3, ATP1B1, ATP7A, BRIP1, BUB1, CALU, CCNG2, CDK6, CDV3, CLEC4A, CMAHP, COL4A2, COLQ, CSF2RA, CUL4B, CYB5B, DDX3X, DGCR11,
DIAPH2-AS1, DNAJB1, DVL2, ELAVL1, EML3, FBXW11, FCF1, FCGR2C, FRY, G3BP1, GABPB1-IT1, GNA13, GTF2I, HIPK3, HSP90B1, IL1RAP, ING4, INPP5D, ITPR2, KCNA3, KLHL28, LHFPL6, LMAN1, LSS, MACF1,
MAX, MCL1, MFN2, MINDY3, NEAT1, NET1, NIPBL, NIPSNAP3B, NOTCH2, NRP1, OGA, PAPOLA, PBXIP1, PHC1, PIP5K1A, PLSCR3, POMGNT1, PRKAA1, PRKAR1A, RAB6A, RRN3, SCD, SCYL2, SIRT5, SLC20A2,
SNAP23, SP100, SPAST, SRSF1, SS18, SSBP3, ST8SIA4, STK17B, STOM, TAF9B, TMPO, TRIM25, TTC38, UNC45A, UTRN, VPS37A, WDR91, WEE1, WSB1, XRCC4, YKT6, ZBED8, ZMYND11, ZNF22, ZNF589

Decreased expression (100):
- ABCF3 (ATP binding cassette subfamily F member 3)
- AGPAT3 (1-acylglycerol-3-phosphate O-acyltransferase 3)
- ARHGEF10L (Rho guanine nucleotide exchange factor 10 like)
- ATG16L1 (autophagy related 16 like 1)
- BBS7 (Bardet-Biedl syndrome 7)
- BCORL1 (BCL6 corepressor like 1)
- BRMS1 (BRMS1 transcriptional repressor and anoikis regulator)
- C1orf159 (chromosome 1 open reading frame 159)
- CAPN15 (calpain 15)
- CEP170B (centrosomal protein 170B)
- CHMP7 (charged multivesicular body protein 7)
- CIC (capicua transcriptional repressor)
- CLN6 (CLN6 transmembrane ER protein)
- CPPED1 (calcineurin like phosphoesterase domain containing 1)
- CREB3 (cAMP responsive element binding protein 3)
- CTNNBIP1 (catenin beta interacting protein 1)
- DBF4B (DBF4B-CDC7 kinase regulatory subunit)
- DPY19L2P2 (DPY19L2 pseudogene 2)
- DUSP8 (dual specificity phosphatase 8)
- DYSF (dysferlin)
- EDC4 (enhancer of mRNA decapping 4)
- ERAP2 (endoplasmic reticulum aminopeptidase 2)
- ERCC2 (ERCC excision repair 2, TFIIH core complex helicase subunit)
- FAM222B (family with sequence similarity 222 member B)
- FAM53B (family with sequence similarity 53 member B)
- FHOD1 (formin homology 2 domain containing 1)
- FMNL1 (formin like 1)
- GALK1 (galactokinase 1)
- GATAD2A (GATA zinc finger domain containing 2A)
- GGTLC1 (gamma-glutamyltransferase light chain 1)
- H2AC11 (H2A clustered histone 11)
- HERC3 (HECT and RLD domain containing E3 ubiquitin protein ligase 3)
- IGFLR1 (IGF like family receptor 1)
- IMPDH1 (inosine monophosphate dehydrogenase 1)
- IPO4 (importin 4)
- IRX5 (iroquois homeobox 5)
- ITPKC (inositol-trisphosphate 3-kinase C)
- KATNIP (katanin interacting protein)
- KLHL21 (kelch like family member 21)
- KRI1 (KRI1 homolog)
- L2HGDH (L-2-hydroxyglutarate dehydrogenase)
- LRRK1 (leucine rich repeat kinase 1)
- MAPKBP1 (mitogen-activated protein kinase binding protein 1)
- MBTD1 (mbt domain containing 1)
- MCMBP (minichromosome maintenance complex binding protein)
- METTL25B (methyltransferase like 25B)
- MMACHC (metabolism of cobalamin associated C)
- MRM1 (mitochondrial rRNA methyltransferase 1)
- MRPL28 (mitochondrial ribosomal protein L28)
- MRPL52 (mitochondrial ribosomal protein L52)
- MTG1 (mitochondrial ribosome associated GTPase 1)
- MXD3 (MAX dimerization protein 3)
- N4BP2L2-IT2 (N4BPL2 intronic transcript 2)
- NBEAL2 (neurobeachin like 2)
- NDE1 (nudE neurodevelopment protein 1)
- NMB (neuromedin B)
- NPIPB15 (nuclear pore complex interacting protein family member B15)
- NUDT2 (nudix hydrolase 2)
- PCYOX1 (prenylcysteine oxidase 1)
- PELP1 (proline, glutamate and leucine rich protein 1)
- PIM2 (Pim-2 proto-oncogene, serine/threonine kinase)
- PLCB3 (phospholipase C beta 3)
- PLPPR2 (phospholipid phosphatase related 2)
- PMM2 (phosphomannomutase 2)
- RAB33B (RAB33B, member RAS oncogene family)
- RAD54L2 (RAD54 like 2)
- REEP4 (receptor accessory protein 4)
- RHBDF2 (rhomboid 5 homolog 2)
- RHOBTB2 (Rho related BTB domain containing 2)
- RNF122 (ring finger protein 122)
- RNF2 (ring finger protein 2)
- RPAP2 (RNA polymerase II associated protein 2)
- RPL23AP32 (ribosomal protein L23a pseudogene 32)
- RPL23AP7 (ribosomal protein L23a pseudogene 7)
- RRP1 (ribosomal RNA processing 1)
- SH3GL1 (SH3 domain containing GRB2 like 1, endophilin A2)
- SHARPIN (SHANK associated RH domain interactor)
- SHPK (sedoheptulokinase)
- SIPA1 (signal-induced proliferation-associated 1)
- SLC44A1 (solute carrier family 44 member 1)
- ST8SIA5 (ST8 alpha-N-acetyl-neuraminide alpha-2,8-sialyltransferase 5)
- STK25 (serine/threonine kinase 25)
- STX1A (syntaxin 1A)
- TAF15 (TATA-box binding protein associated factor 15)
- TAOK1 (TAO kinase 1)
- TCTN2 (tectonic family member 2)
- TIMM17B (translocase of inner mitochondrial membrane 17B)
- TMA16 (translation machinery associated 16 homolog)
- TMEM120B (transmembrane protein 120B)
- TOLLIP (toll interacting protein)
- TSPOAP1 (TSPO associated protein 1)
- TTPAL (alpha tocopherol transfer protein like)
- TUBB2A (tubulin beta 2A class IIa)
- UNC93B1 (unc-93B1 regulator of TLR signaling)
- UTP20 (UTP20 small subunit processome component)
- VPS8 (VPS8 subunit of CORVET complex)
- ZNF250 (zinc finger protein 250)
- ZNF32 (zinc finger protein 32)
- ZNF350 (zinc finger protein 350)
- ZNF701 (zinc finger protein 701)
